# RARA knockdown 96h A549

Organism: Homo sapiens
Source: Enrichr library L1000 Kinase and GPCR Perturbations
Set type: genes differentially expressed after knockdown, knockout, mutation or overexpression of the named gene
Resource: https://clue.io/

Up-regulated or higher (300):
AAK1, AANAT, ABCD4, ACIN1, ACOT11, ACTL6B, ACVR1B, ADAM15, ADAM30, ADAMTSL4, ADCK2, ADCY9, AFF2, AGTR2, AMBP, AMBRA1, ANKMY1, AP3B2, APC2, ARHGAP26, ARHGEF11, ARID5A, ARNT, ASIC3, ASMTL-AS1,
ATG4B, AVP, B3GNT4, BAIAP2, BAP1, BTN2A3P, C14ORF56, C19orf73, C2CD2L, C8A, CABP1, CACNA1E, CACNA1H, CACNG2, CAMKK2, CCDC40, CCHCR1, CCZ1, CDH22, CDK5R2, CDKL1, CEACAM4, CEP164, CFAP410, CFAP46,
CHRNA6, CLN6, COLQ, CPNE6, CROCC, CRYAA, DAGLA, DCTN1, DDX51, DGCR6L, DICER1, DNM2, DPF3, E2F3, ECE2, EML3, ENOX1, EPHA3, ERC1, F2RL3, FAM131B, FAM204A, FAM90A1, FARP2, FBXW4P1,
FEM1B, FHIP2B, FN3K, FUBP1, GADD45GIP1, GAPDH, GCKR, GDAP1L1, GDF15, GHSR, GIPR, GNAT1, GNAZ, GNPTAB, GOLGA6A, GPR45, GPR50, GRIA4, GRIK1, GRIN1, GRIN2C, GRM6, GRTP1, GSK3A, GUCY1A2,
GUCY2F, HBS1L, HCG4B, HCN2, HCN4, HDAC5, HDLBP, HLCS, HMHB1, HOXB8, HRH1, HS3ST3B1, ICOSLG, IDUA, IL12RB1, IQCE, IQSEC3, IRGQ, JPH2, KANK1, KCNAB2, KCNJ4, KCNJ6, KCNQ2, KCNQ4,
KIAA1549L, KIDINS220, KIR2DL5A, KMT2A, KPNA6, KRT8P12, LGI2, LINC02249, LOC79999, LRIT1, LRRC42, LYZL6, MADD, MAP2K5, MAP7D1, MAPK8IP3, MAPKAPK5, MAPKBP1, MASP2, MATK, MC1R, MCM3AP, MEF2A, MEF2D, MERTK,
MGAT3, MIER2, MIF, MLL4, MLLT1, MLLT10, MMP20, MPIG6B, MRPL41, MTNR1A, MTOR, MVB12B, MYH15, MYO7A, N4BP2L2-IT2, NCLN, NCOA2, NEU2, NEURL1, NEUROG3, NOS2, NPFF, NPHP4, NPY4R, NR5A1,
NRL, NT5M, NUP214, OMP, OPLAH, OPN1SW, OPRL1, OR7E19P, OR7E24, OTOF, OTUD4, P2RX6, PAX3, PCBP3, PCDHA10, PCDHGA11, PDCD6, PDZD7, PHF24, PHF8, PIAS1, PIDD1, PIN1P1, PLA2G2E, PLEKHG3,
PMFBP1, PML, POFUT2, POLRMT, POU3F3, PPFIA2, PPP6R2, PQBP1, PRCC, PRDM2, PRKCQ, PROC, PROZ, PRY, PTCH2, PTPN9, PVT1, PXN, RAB17, RAB7A, RAI1, RBM10, RBMXL2, RCVRN, RERE,
REXO4, RFX1, RGS12, RGS6, RHBDL1, RNF220, RNF40, RPS28, RREB1, RTN1, RXFP3, SCLY, SCRT1, SEC14L5, SERGEF, SGCD, SH2B1, SHANK1, SIGLEC7, SIN3B, SLC12A9, SLC25A42, SLC38A7, SLC4A3, SLC4A5,
SLIT1, SLITRK3, SMARCC1, SMG5, SMG6, SNAPC4, SNX27, SOCS1, SRF, STMN3, STX2, SUPT5H, SYMPK, SYNJ2, SYT12, SZT2, TAF4, TEX13B, TFAP4, TGFBRAP1, TGS1, THRA, TMEM120B, TMEM151B, TMSB4Y,
TNFRSF25, TRIO, TRPC2, TRPM3, TSSC4, UBE3A, UBXN1, URB1, USP8, VPS16, VPS9D1, VWA7, WNT2B, WRNIP1, XRCC1, ZBTB7A, ZFP36L1, ZIC4, ZKSCAN5, ZNF263, ZNF337, ZNF384, ZNF592, ZNF771, ZNF821

Down-regulated or lower (300):
ABCD1 ABCD2 ABI2 ABRAXAS2 ADAM5 ADAMTS7 ADCY10 ADORA1 AGRP AKAP5 ALDOAP2 AMELY ANGEL2 ANKRD36BP2 ANKRD55 ANKS1B ANP32CP AP4S1 AQP7 ATF6B ATP2B3 ATP6V0A2 B4GALNT1 BBIP1 BBS10
BCKDHB BMP5 BPY2 BRDT BTC BTF3P11 BUB1 C6orf47 C9ORF38 CACNG4 CATR1 CBFB CBX8 CCAR2 CCDC144A CCDC85B CCDC87 CCN2 CD226 CDC14A CDC25C CDKL3 CENPO CLEC2D CMKLR2
CNGB1 CNGB3 CNR2 COL4A3 COQ7 COX10 CWF19L1 CYB5R4 CYP2U1 CZIB DAG1 DCAKD DDR1-DT DHRS7 DLX6 DMC1 DNAJB12 DUS2 DUS4L EEF1A1 EGOT EHMT1 ELAC1 EPOR ERI2
ETFDH EXOC6B EXOSC2 FABP2 FAM13C FAM149B1 FAM153A FAM224A FH FLJ11292 FLJ21369 FOXL1 G6PD GEMIN2 GFER GJA5 GJA8 GLE1 GLP1R GLRA1 GLRA3 GPR32 GTF2H1 GUCA1B HCG9
HERC2P3 HERC4 HES2 HEXA-AS1 HLA-DRB6 HMGB3P1 HOXA2 HOXA3 HOXC13 HSDL2 HTR7P1 ICA1 ID2B IFNW1 IKZF2 IL17A IL17RC INPP5K IQCK IRAK4 KCNJ5 KIR3DX1 KLHL7 LAMA1 LILRA1
LINC00588 LLGL1 LMAN2 LOC100131298 LOC400084 LOC57399 LPAR4 LRAT LRRC61 LRRC75B LRRN2 MAP3K10 MCF2 MED20 MED7 METTL1 METTL5 MFAP3 MOGAT2 MR1 MRPL20 MRPS14 MRPS16 MS4A2 MTERF1
MTMR7 MTMR8 MVK MYNN NAA80 NAG18 NCR1 NF1 NF2 NOCT NOL10 NOX3 NPHP1 NR2F6 NR6A1 NUCKS1 OAZ3 ODF1 OPRM1 OR1A1 OR2J2 OR3A1 OR3A2 OR7E47P OSGIN2
OTUD7B OVOL2 P2RX2 PACC1 PAX9 PBOV1 PCDHA2 PCDHB17P PCIF1 PCNA PDE12 PFN1 PGAM1 PIGO PKD2L2 PLAAT2 PLEKHH3 PNLIPRP2 PNPLA2 POLR2D PPIA PPIAL4A PPIL2 PPP3CB PRAMEF11
PRELP PREX2 PRLR PRORP PSG1 PSG3 PSG4 PTPN2 RAD51B RARG RARS2 RBMS2 REM1 RPA1 RPE65 RPL13A RPL21 RPL23A RPL24 RPL30 RPL32 RPL35A RPL37 RPL41 RPL7
RPL7A RPL9 RPLP0 RPLP1 RPS12 RPS18 RPS20 RPS24 RPS27 RPS29 RPS3A RPS4X RPS6 RPS6KA6 RPS7 RTCB S100A6 S100G SCGB2A1 SCNN1D SDHA SEC22A SFT2D2 SIRT5 SLC15A1
SLC39A9 SLC5A7 SLC7A5 SLCO1C1 SPIN2A SRP72 SSX7 STAMBPL1 STK11 STOML2 SUPT20H SYCE1L TACR1 TADA2A TBX5 TCP10L TECTA TEX13A TIGD6 TIMM8A TNK1 TNNI3K TOM1L2 TRIM5 TRMT44
TSPAN31 TUB UBE2D4 ULBP1 USP47 USP49 VAX2 VPS45 VPS50 VPS53 WRN XRCC6 YIF1B YIPF4 ZBTB5 ZKSCAN3 ZNF197 ZNF250 ZNF480 ZNF613 ZNF639 ZNF688 ZNF764 ZNF81 ZSCAN32
